Organism: Homo sapiens
Source: Harmonizome dataset Carcinogenome Chemical Perturbation Carcinogenicity Signatures
Set type: small molecule perturbation
Association: gene-small molecule perturbation associations by differential expression of gene following small molecule perturbation
Measurement: gene expression by L1000 assay

Increased expression (40):
CIAO3, LCN2, P4HTM, NR1H2, NOTCH1, ZNF589, MYLK, TIMM17B, MELK, C5, MAP7, PLSCR1, KDM5A, PTK2, ETS1, SHB, E2F2, EPHA3, TWF2, TGFBR2, CEP57, ADRB2, POLR1E, UBQLN2, ABHD6,
CEBPZ, DCUN1D4, EVL, RFNG, SOX2, CYCS, VGLL4, MEST, SNCA, TESK1, TEX10, ICAM1, PTPRK, GTF2E2, MUS81

Decreased expression (35):
PCNA, YTHDF1, ZDHHC6, UGDH, TARBP1, SLC35F2, GNAS, IARS2, CDC25B, LDHD, TLR4, RAI14, CDK1, ZNF586, HIF1A, LOC124907782, NVL, TRAPPC3, APIP, HEATR1, LAGE3, EIF5, BMPR1A, LYRM1, DPM1,
DNAJC24, SEC61A2, PARP2, FOXJ3, AGO1, TXNDC9, WDR7, TSPAN3, NCOA6, ADAMTS5

Set: CRCGN014_HEPG2_3H:I23
o,o-diethyl o-(4-nitrophenyl) thiophosphate 21.22 um perturbation at 3 h in HEPG2 (Carcinogenome)
